BRD-K17497770_-666_HEPG2_6.0_h_10.0_um
Homo sapiens, Harmonizome dataset LINCS L1000 CMAP Signatures of Differentially Expressed Genes for Small Molecules

Set type: small molecule perturbation
Association: gene-small molecule associations by differential expression of gene following small molecule perturbation
Measurement: gene expression by L1000 assay

Increased expression (81):
- NRCAM (neuronal cell adhesion molecule)
- DIO2 (iodothyronine deiodinase 2)
- SERPINA1 (serpin family A member 1)
- F11R (F11 receptor)
- HIC2 (HIC ZBTB transcriptional repressor 2)
- HERPUD1 (homocysteine inducible ER protein with ubiquitin like domain 1)
- SLC7A11 (solute carrier family 7 member 11)
- S100A8 (S100 calcium binding protein A8)
- AQP1 (aquaporin 1 (Colton blood group))
- RNMT (RNA guanine-7 methyltransferase)
- SLC2A5 (solute carrier family 2 member 5)
- SFN (stratifin)
- SLC2A1 (solute carrier family 2 member 1)
- 1060P11.3
- S100A7 (S100 calcium binding protein A7)
- PLOD2 (procollagen-lysine,2-oxoglutarate 5-dioxygenase 2)
- EPHX1 (epoxide hydrolase 1)
- AKR1C3 (aldo-keto reductase family 1 member C3)
- COMP (cartilage oligomeric matrix protein)
- MAP7 (microtubule associated protein 7)
- CEP15 (centrosomal protein 15)
- AKR1C2 (aldo-keto reductase family 1 member C2)
- EPHA3 (EPH receptor A3)
- LYPD3 (LY6/PLAUR domain containing 3)
- NDRG1 (N-myc downstream regulated 1)
- TXNRD1 (thioredoxin reductase 1)
- COL11A1 (collagen type XI alpha 1 chain)
- KDM3A (lysine demethylase 3A)
- CD44 (CD44 molecule (IN blood group))
- FXYD3 (FXYD domain containing ion transport regulator 3)
- DLX5 (distal-less homeobox 5)
- KRT6B (keratin 6B)
- LOXL2 (lysyl oxidase like 2)
- LOC100505650
- KRT6A (keratin 6A)
- PGK1 (phosphoglycerate kinase 1)
- SPON1 (spondin 1)
- AGAP1 (ArfGAP with GTPase domain, ankyrin repeat and PH domain 1)
- ITPKB (inositol-trisphosphate 3-kinase B)
- SULF1 (sulfatase 1)
- KRT17 (keratin 17)
- ACKR3 (atypical chemokine receptor 3)
- NPTX2 (neuronal pentraxin 2)
- VLDLR (very low density lipoprotein receptor)
- TSKU (tsukushi, small leucine rich proteoglycan)
- SERPINE1 (serpin family E member 1)
- HSPA1A (heat shock protein family A (Hsp70) member 1A)
- BNIP3 (BCL2 interacting protein 3)
- FZD7 (frizzled class receptor 7)
- SEL1L3 (SEL1L family member 3)
- HMOX1 (heme oxygenase 1)
- DRC9 (dynein regulatory complex subunit 9)
- COPS7A (COP9 signalosome subunit 7A)
- AKR1B10 (aldo-keto reductase family 1 member B10)
- MMP10 (matrix metallopeptidase 10)
- BNIP3L (BCL2 interacting protein 3 like)
- CDK14 (cyclin dependent kinase 14)
- GAS6 (growth arrest specific 6)
- KRT14 (keratin 14)
- VEGFA (vascular endothelial growth factor A)
- CADM1 (cell adhesion molecule 1)
- CEBPG (CCAAT enhancer binding protein gamma)
- RBM38 (RNA binding motif protein 38)
- MMP11 (matrix metallopeptidase 11)
- MAN1A1 (mannosidase alpha class 1A member 1)
- KRT5 (keratin 5)
- RELB (RELB proto-oncogene, NF-kB subunit)
- DNAJB9 (DnaJ heat shock protein family (Hsp40) member B9)
- S100A9 (S100 calcium binding protein A9)
- MAPKAPK5 (MAPK activated protein kinase 5)
- CHI3L1 (chitinase 3 like 1)
- ATF3 (activating transcription factor 3)
- ABHD4 (abhydrolase domain containing 4, N-acyl phospholipase B)
- COL6A2 (collagen type VI alpha 2 chain)
- UCHL1 (ubiquitin C-terminal hydrolase L1)
- COL8A2 (collagen type VIII alpha 2 chain)
- CSRP2 (cysteine and glycine rich protein 2)
- ISG20 (interferon stimulated exonuclease gene 20)
- DNAJB2 (DnaJ heat shock protein family (Hsp40) member B2)
- PRAME (PRAME nuclear receptor transcriptional regulator)
- CLCN3 (Cl-/H+ antiporter 3)

Decreased expression (36):
ABCA8 ADH1B ARHGDIB C7 CCND1 CD36 CYP4B1 DCPH1 EPB41L2 GRB14 HEATR1 HES1 HMGA2 IFITM3 IGFBP1 JPT1 LAMB1 LGALS3BP LYZ NFIB NPM1 NPY1R NR2F1 NR2F2 PHLDA1
RELN RGS5 SRC SRPX SRSF6 SYNCRIP TFPI2 THBS1 TLR4 TOP2A UBE2C
